Organism: Homo sapiens
Source: Harmonizome dataset CM4AI KOLF21J CRISPRi Gene Perturbation Atlas
Set type: gene perturbation
Association: gene-gene perturbation associations by differential expression of gene A following perturbation of gene B
Measurement: gene expression by RNA-seq

Increased expression (229):
FPR2, UCN, GNLY, CELF3, PGAM4, TRIM15, CD160, PDYN, GPR151, SSTR1, PNMA5, MAP3K7CL, EQTN, PDE6C, SLC22A16, P2RY6, P2RY2, TAS2R5, PRLHR, CFHR3, GJA4, CCDC112, TMPRSS11F, PLEKHG7, PCDHGB3,
RASSF10, CLEC19A, APOBR, FABP12, CX3CR1, SP6, HMX3, MPP4, OIT3, GAD2, NWD2, CYP4A22, TDRD9, JDP2, SFTPB, CSH2, CDKN2B, MBD3L3, PAX4, PRL, ASB12, ADH1C, GRIA2, TNIP3, SLC39A5,
ZNF765, SPMIP10, YIPF7, DUSP2, DUSP8, FMO1, FOXN4, CEACAM5, SMLR1, SLC2A5, C1QTNF9B, ASB9, YPEL4, OTOF, GIPC3, CIMIP7, CPNE8-AS1, REELD1, NHERF4, CTXND1, GLYATL1B, CCDC190, CALHM5, H3-5, IRAG2,
DOK7, GPR37L1, AATF, SLC9A3, SLAMF6, RNF113B, PRKCE, OR2A12, MEOX1, SCN10A, PTGDR2, MTNR1B, PCDHA3, C1QL3, C1QTNF8, OR2L2, ZNF705B, MS4A3, PRG4, WNT9B, OPN4, OR10K1, CELA2A, CLDN22, GJD4,
MYOC, OR2A1, PALMD, SLC11A1, CPA4, IGIP, MEFV, ALDH3B1, RANBP3L, NKX6-2, MYLK2, C2CD4A, HMGCS2, INSL4, CTF1, AKR1B10, ERICH3, THBD, TMED6, HCRT, CLRN2, SPATA31E1, ANKRD65, BAHCC1, CSDC2,
CHRNA6, UTS2B, ABCB1, GOLGA6A, PIP, TPPP2, AGAP2, SLC36A3, SIGLEC11, ZFP92, NR5A1, WNT7B, LMOD2, AKR7A3, FADD, SOSTDC1, OTOP2, P2RX3, RAB40AL, CATIP, GSTA2, ACRBP, ASAH2, ZNF534, SLC18A3,
SRD5A2, POTEF, LMX1A, ACAD11, PSORS1C1, OR52N4, RBBP8NL, DMRTB1, CCDC87, EBI3, SPDEF, IRX4, GPR179, PADI1, TMPRSS13, CCNO, GPRC6A, ABCA12, CPO, CLPS, ERMN, TSPEAR, TBPL2, HS3ST6, TYR,
KRT3, IL17REL, MAGEA2B, ZMYND15, ACSM1, ACKR1, ECM1, NRP2, CPEB2, YES1, UQCR11, ZNF629, CCDC197, PDS5B, BUD31, TEX11, SLC49A3, SMTNL1, MKNK1, ESYT3, FNBP4, UTRN, CIZ1, RABL6, P2RY14,
RETREG2, HADHA, SMIM10L2B, TLE3, HMGB3, RBM26, PMPCA, SCRIB, VSIG1, RNF216, TRPM3, CUL2, FBXO48, CIAO1, OLFM2, LRRC75A, CD63, NSMCE1, BOD1, TENM1, CALR, GALNT14, REV3L, BAP1, TTLL1,
SLC20A1, ARHGAP4, SNAPC5, SH3GLB2

Decreased expression (114):
ABCE1, ZNF843, NCAPH2, GLIS1, ZNF25, TMEM131, HCN2, CRLF2, CASS4, TMEM229B, MFSD6L, TMEM175, PSD4, EIF4EBP1, ZFYVE16, CFAP119, DPRX, ACCS, CAPN2, HADHB, CHRNA9, SUV39H2, DGLUCY, PRICKLE3, ZNF98,
LTF, SULT6B1, CLCF1, MAP3K4-AS1, FGF7, ALDH1A1, KIF1C-AS1, ADAMTSL2, BRINP3, ALDOB, AKR1C1, MOSPD2, PIRT, PROB1, PRRT4, PCDHA6, UMOD, BRINP2, OR6B1, NTSR1, CPZ, CMPK2, PCDHGB7, MAB21L3, TMEM31,
TMEM255A, IDI2, CLCNKA, HKDC1, CISH, TMEM215, GPR171, AGBL2, TFCP2, ATG12, DSCAML1, ETV1, MED22, MDC1, MON1A, FUS, KIFC2, GRINA, ACSM3, ZNF253, SLC2A3, NPIPB2, AMPD3, ARHGEF12, AP5Z1,
DGCR8, PEX13, FOXM1, APLF, LRRC37B, GHR, STAT5B, MAPK1, CTTN, ETFBKMT, MSS51, GRHPR, MCOLN3, SFMBT2, AXIN1, BRCA1, GFOD2, MRNIP, UBAP2, UNK, UST, ADIRF, GPRASP3, ARMCX6, HCST,
NR2C1, ARHGEF5, RAI1, MLLT1, NDUFB8, ERF, PMEL, MCAM, MTURN, FCHSD2, SLC6A9, ZNF678, FBRSL1, GOLGA5

Gene list: JAK2
Janus kinase 2. This gene product is a protein tyrosine kinase involved in a specific subset of cytokine receptor signaling pathways. It has been found to be constituitively associated with the prolactin receptor and is required for responses to gamma interferon. Mice that do not express an active protein for this gene exhibit embryonic lethality associated with the absence of definitive erythropoiesis. [provided by RefSeq, Jul 2008] (NCBI Entrez Gene Database, 3717)
